CPC013 A549 6H-s1367-10.0
Homo sapiens, Enrichr library LINCS L1000 Chem Pert

Set type: genes differentially expressed after treatment with a drug or compound
Resource: https://clue.io/

Up-regulated or higher (104):
C1orf54, KCNA10, NMT1, ASB4, IFI44L, HLF, HHLA1, FBLN1, C2orf72, BRCA2, CCDC177, IGHM, STXBP1, DDX19A, EIF5, ZMIZ1, DGCR6L, ATP2A3, HUS1, FLT1, GAA, ARL4A, ENC1, ZNF589, RSRP1,
ELAVL2, GATD3, ERG28, FAM163A, ACTB, ATP6V0C, TCERG1, PTGDR, MFNG, C11orf71, SLC25A4, LOC100287483, DDB2, GYS1, PPP2R5D, CSNK1A1, ADCY9, CA6, GATA3, CA3, ECD, OR10J1, P4HTM, RTN3, KRIT1,
ILK, DDX47, DNAJC6, CMC2, IFT81, TERF2IP, ERG, ATN1, JMJD7, NR5A1, APOF, TACC2, GYPA, MYO1F, NR1H2, CFAP298, AFM, AFF1, ZNF821, FASTKD1, FERMT2, CENPS, SLC25A46, CCDC91, ALDH3A2,
AZI2, AK2, IRF5, EPB41L1, DDIT4, CD4, EGR1, GNRHR, CD80, CASP6, PRL, PKIG, PPP2R3C, ASGR2, HLTF, ZNF83, PLD1, ATP2B1, CALM1, GNL3L, BCL6, NPM1, JAG1, CDC14A, ZNF862,
ADA, KLF3-AS1, FGF2, ART3

Down-regulated or lower (68):
- SPINK2 (serine peptidase inhibitor Kazal type 2)
- BPI (bactericidal permeability increasing protein)
- CORO1A (coronin 1A)
- ARID4B (AT-rich interaction domain 4B)
- DTNA (dystrobrevin alpha)
- MLNR (motilin receptor)
- IREB2 (iron responsive element binding protein 2)
- LRP10 (LDL receptor related protein 10)
- ATP5MJ (ATP synthase membrane subunit j)
- PKLR (pyruvate kinase L/R)
- CORIN (corin, serine peptidase)
- DAXX (death domain associated protein)
- CDK19 (cyclin dependent kinase 19)
- RPA1 (replication protein A1)
- ALOX5AP (arachidonate 5-lipoxygenase activating protein)
- MAP2K3 (mitogen-activated protein kinase kinase 3)
- EPS8L2 (EPS8 signaling adaptor L2)
- NPEPL1 (aminopeptidase like 1)
- TMPRSS3 (transmembrane serine protease 3)
- LRPAP1 (LDL receptor related protein associated protein 1)
- KNOP1 (lysine rich nucleolar protein 1)
- USP6NL (USP6 N-terminal like)
- ENTREP3 (endosomal transmembrane epsin interactor 3)
- MAGEB2 (MAGE family member B2)
- CYP3A43 (cytochrome P450 family 3 subfamily A member 43)
- ABHD2 (abhydrolase domain containing 2, acylglycerol lipase)
- RREB1 (ras responsive element binding protein 1)
- EPRS1 (glutamyl-prolyl-tRNA synthetase 1)
- RPL18 (ribosomal protein L18)
- PLXNA1 (plexin A1)
- RRAGA (Ras related GTP binding A)
- TFDP1 (transcription factor Dp-1)
- DPY19L2P2 (DPY19L2 pseudogene 2)
- P4HA2 (prolyl 4-hydroxylase subunit alpha 2)
- CROCC (ciliary rootlet coiled-coil, rootletin)
- RAB11FIP2 (RAB11 family interacting protein 2)
- EXOSC4 (exosome component 4)
- SOX11 (SRY-box transcription factor 11)
- PSMB10 (proteasome 20S subunit beta 10)
- ASAH1 (N-acylsphingosine amidohydrolase 1)
- CLEC11A (C-type lectin domain containing 11A)
- SERPINB13 (serpin family B member 13)
- DOCK6 (dedicator of cytokinesis 6)
- ADARB1 (adenosine deaminase RNA specific B1)
- NQO2 (N-ribosyldihydronicotinamide:quinone dehydrogenase 2)
- BMP7 (bone morphogenetic protein 7)
- FKBP4 (FKBP prolyl isomerase 4)
- GPATCH3 (G-patch domain containing 3)
- DBH (dopamine beta-hydroxylase)
- FAM234B (family with sequence similarity 234 member B)
- PRX (periaxin)
- GRIK1 (glutamate ionotropic receptor kainate type subunit 1)
- HAVCR1 (hepatitis A virus cellular receptor 1)
- NOP14-AS1 (NOP14 antisense RNA 1)
- MYL9 (myosin light chain 9)
- ATP2C1 (ATPase secretory pathway Ca2+ transporting 1)
- REEP4 (receptor accessory protein 4)
- EDA2R (ectodysplasin A2 receptor)
- LHCGR (luteinizing hormone/choriogonadotropin receptor)
- ASS1 (argininosuccinate synthase 1)
- ESR1 (estrogen receptor 1)
- PLPBP (pyridoxal phosphate binding protein)
- SLC27A3 (solute carrier family 27 member 3)
- BIRC3 (baculoviral IAP repeat containing 3)
- IRF1 (interferon regulatory factor 1)
- KDR (kinase insert domain receptor)
- OXCT1 (3-oxoacid CoA-transferase 1)
- CNIH1 (cornichon family member 1)
